SIK1 knockdown 96h PC3
Homo sapiens, Enrichr library L1000 Kinase and GPCR Perturbations

Set type: genes differentially expressed after knockdown, knockout, mutation or overexpression of the named gene
Resource: https://clue.io/

Up-regulated or higher (300):
ABCC9, ABL2, ACHE, ADAMTSL2, ADCY2, ADGRB3, ADRA1A, ADRA1D, AGBL3, AGL, AKAP1, ANKRD34C, ANKRD53, AP4E1, ASB4, ASCL2, ATP1B4, ATP2B3, ATXN3L, B3GALT5, BET1L, BMP3, BPESC1, BRD8, BSN,
BTC, CALY, CATR1, CCDC144A, CCT8L2, CDH9, CDON, CEP104, CEP250, CFAP43, CFAP68, CGGBP1, CHM, CHRNA6, CLCN5, CNOT4, CNTN1, CNTN5, COL19A1, CRX, CRYGB, CTAGE11P, CYSLTR1, DCUN1D2, DENND2A,
DKFZP547G183, DLC1, DLGAP1, DLGAP2, DNM1, DOK3, DVL2, DYM, EDDM3A, ELL, ELOA2, EPHA5, EPM2A, ERC2, F2RL3, FAM13C, FBXO4, FCGR1A, FER1L4, FOSL1, FRMPD4, GABRA2, GALR2, GARNL3, GCM2,
GDF11, GHR, GHSR, GIPR, GLP2R, GLRA1, GNAT2, GNL3L, GOLGA8G, GPC5, GPKOW, GPLD1, GPR85, GPRASP3, GRID2, GRIK3, GRM5, GRM7, GSC2, H2AC15, H2AC16, H2BC11, H2BC17, H2BC3, H3-4,
H4C4, H4C6, H4C7, HAO1, HIPK3, HLA-DRB4, HOXB8, HPCAL4, HSD17B10, HTR2A, ICOSLG, IFNA1, IFNA8, IFNW1, IKZF3, IL17A, IL2, INSL6, IPO8, ITGB1, JAK3, KCNA1, KCND1, KCNH6, KCNIP1,
KCNJ14, KDM5B, KERA, KIAA0087, KIAA0408, KIF24, KNL1, KPNA5, KRTAP9-9, LAP3, LGALS8, LGI1, LINC00474, LINC00588, LLPH, LNPEP, LOC100093698, LOC100127886, LOC100130354, LOC100287387, LOC1720, LOC257152, LRP1B, LRP2BP, LRRC23,
MAP2K7, MCF2, MCF2L2, MED9, MGC13053, MGC2889, MIF, MINAR1, MLNR, MROH9, MSI1, MTMR12, MTMR7, MTNAP1, MYEF2, MYF5, MYO7B, MYT1L, NAALAD2, NAG18, NCKIPSD, NOL10, NOSIP, NOVA1, NOX3,
NPAT, NPHP1, NPHP4, NRXN1, NSUN7, NUP50, OR10H2, OR11A1, OR2J2, OR3A1, OR7E87P, P2RX2, PABPC1, PAPOLB, PAQR5, PARP2, PBRM1, PCDHA9, PCDHB8, PCDHGA10, PCDHGA11, PCDHGA3, PCDHGA8, PCDHGC3, PDC,
PDE6C, PITPNM3, PKDREJ, PLA2R1, PLEKHH3, PLSCR2, POU3F4, POU4F3, PPARA, PPIA, PPP4R2, PSG4, PSMD9, PTPRJ, PURG, PWAR5, QARS, R3HCC1L, RAB9BP1, RAD21L1, RAD51B, RAE1, RAP1GAP, RFPL1, RHBDL1,
RIMS2, RIOK2, RNF17, RPL30, RPS6, RUNX1, RYR3, SAA3P, SCN7A, SEC14L3, SIK2, SIRT4, SLC12A5, SLC25A6, SLC2A4, SLC35A2, SLC45A2, SLC4A1AP, SLC6A2, SLC6A20, SLCO5A1, SMAD5-AS1, SMG7-AS1, SMIM2, SNAP25,
SNU13, SP3P, SPATA31F2P, SPO11, SSTR1, ST8SIA4, SYNE1, TACR1, TAS2R10, TAS2R3, TBC1D22B, TEF, THAP9, TIAL1, TIAM1, TIGD6, TLL1, TMEM151B, TNNI3K, TRAF3IP2, TRMT44, TRMT9B, TRPC5, TRPM1, TRPM3,
UBA52, ULK4, USH2A, USP49, USP53, VENTX, VHL, XRCC6, ZBTB33, ZFP37, ZKSCAN8, ZNF157, ZNF214, ZNF234, ZNF287, ZNF343, ZNF355P, ZNF385D, ZNF471, ZNF473, ZNF668, ZNF674, ZNF695, ZNF80, ZXDB

Down-regulated or lower (300):
ABO ACRV1 ADAM20 ADAM5 ADAMTS7 ADCYAP1R1 ADPRH ADRA2B AKAP5 AKIRIN2-AS1 ALX3 AMBN AMELY AMHR2 ANKRD26 ANXA2P1 AOC4P AQP6 ARL2BP ARR3 ART1 ASMT ASMTL-AS1 ATOSB ATXN8OS
AURKC AVPR2 AZGP1P1 BMP8B BRD7P3 BTBD7 BTNL2 CABP5 CACNA1I CACNG5 CAPN11 CASP10 CASR CCDC28B CCDC57 CCDC85C CCL24 CCZ1 CD80 CDH20 CDKL5 CEACAM4 CELA2A CEP164 CEP41
CETN1 CFAP70 CHRNA2 CLCN1 CLTB CMKLR1 CNGB3 CNTN2 COX8A CPLANE2 CPLX2 CPT2 CRHR2 CRLF2 CRTC1 CRYBB2 CTNNA3 CTRB2 CYLC1 CYLC2 CYP3A43 CYSLTR2 DCAKD DENND6B DGCR5
DGCR6L DIAPH2-AS1 DLX6 DNAJC16 DOCK5 DRICH1 DRP2 DUX4L8 ECEL1 EFR3B FAM76A FAM89B FBXW10B FGF23 FGF6 FMO6P FOXE3 FOXN3-AS2 FOXP3 G6PC2 GABRG3 GAPDH GAST GATA1 GDF5
GEMIN7 GFRA3 GJB4 GJC2 GLP1R GOLGA6A GPR12 GPR21 GRIN2B GRK4 GSN-AS1 GSTT4 GTPBP8 H2AP HCG26 HNF4A HRH2 HRH3 HTR7 ID2B IFNA10 IFNA17 IFNA21 IFNA6 IGHG1
IKZF4 IL36A INSRR KCNA4 KEL KIAA0509 KIAA1654 KIR3DX1 KREMEN2 KRT38 KRT76 LDHC LETM1 LGI2 LLGL1 LMAN1L LOC100130331 LOC100131510 LOC100131825 LOC100505870 LOC441601 LOC51145 LOC730227 LOC80054 LRIT1
LY6G6E MADCAM1 MBL1P MC2R MED31 MINDY2 MKRN7P MKS1 MS4A5 MT4 MTNR1A MUC8 MVD MYL6 MYO3A NCR2 NDST2 NECTIN1 NEUROD4 NGB NKX6-1 NOS1 NPPA NPY2R NPY6RP
NR6A1 NUP188 OCLM ODAD2 ONECUT1 OPRL1 OR12D2 OR1A1 OR1D2 OR1F1 OR1F2P OR2H1 OR52A1 OR5I1 OR7C2 PAX4 PBOV1 PBX2 PCDHB1 PCNX2 PCYT1A PDE11A PDE6G PDGFA PDGFB
PDX1 PHAF1 PHLDB1 PIDD1 PKD2L1 PKLR PLA2G12A PNLIPRP1 POLR1D POM121 POM121L2 PPIL2 PRAMEF10 PRAMEF11 PRAMEF12 PRDM14 PRKACG PRKAR1B PROP1 PRPS1L1 PRR34 PRRG3 PRSS1 PRX PRY
PSG2 RAD51D RBP3 RBPJL RDH8 REG1CP RFX3 RGSL1 RHO RNF2 RNPEPL1 RPL3 RPS27A RPS3A RSPH6A RSU1 RUNX2 S100A5 S1PR2 SCAND2P SCIN SEMA6C SH3BP2 SHBG SIRT3
SIRT5 SLC14A2 SLC16A8 SLC1A7 SLC22A14 SLC66A3 SMNDC1 SNTB2 SNX29 SPACA1 SPTBN4 SUPT20H SYN3 TAAR5 TAS2R13 TAS2R4 TBX6 TBXA2R TCP10L TECTA TEX13A TFAP4 TLX1 TMEM80 TMPRSS5
TNR TP53BP1 TRADD TRAPPC3 TRHR TSPY1 TTC38 TUB TUBA8 UBC UBQLN3 UCP3 ULBP1 VAC14 WNT10B WNT8B YWHAH-AS1 ZFP64 ZFR2 ZIC4 ZNF132 ZNF44 ZNF613 ZNF710 ZPBP
